RRP12
Homo sapiens, CM4AI KOLF21J CRISPRi Gene Perturbation Atlas, Harmonizome

Up-regulated genes (533):
ABCA3, ABCB7, ABCF3, ABHD18, ABHD6, ABTB2, ACAD10, ACAD9, ACLY, ACSF2, ACSF3, ACSM3, ACTR6, ADAM33, ADAMTS17, ADCK2, ADH4, ADPRH, AFAP1L2, AFG1L, AKAP19, AKT3, ALDH5A1, ALG10, ALG12,
ALKBH4, AMIGO1, ANKAR, ANKRD17, ANKRD42, AP2M1, APCDD1, APOBEC3F, ARHGEF1, ARHGEF15, ARL9, ARMH1, ARRDC1, ARSB, ASPHD1, ASPM, ATF6B, ATG16L2, ATG4A, ATL1, ATP2A2, ATP6AP2, ATP6V1G2, AUH, AURKAIP1,
AVPI1, B3GAT2, BACE1, BANP, BBOX1, BCL6B, BLACAT1, BMP4, BMP6, BRD3, BTNL9, BZW1, C12orf43, C17orf78, C19orf44, C19orf85, C1orf174, C4orf50, C8orf33, C8orf82, CAMSAP3, CAMTA2, CAPN2, CASC3, CCDC148,
CCDC170, CCDC25, CCDC40, CCNJ, CD160, CD200R1, CD37, CDH23, CDK10, CDK19, CDKL2, CELA2A, CEP164, CFAP100, CFAP74, CHDH, CHKB, CHRNB2, CHST13, CHST15, CILK1, CISH, CLDN1, CLDN3, CLK2,
CLK3, CNN2, CNOT3, CNOT8, COL24A1, COL4A3, COL8A2, COQ6, COX6B2, COX7B, CPNE7, CPT1C, CREB3L1, CREB5, CRPPA, CRTAP, CTSA, CWF19L1, D2HGDH, DCP1B, DDT, DDX31, DDX60, DEDD2, DEMA1,
DEPDC5, DGAT1, DOK1, DPH2, DPY19L2, DSCAML1, DTX1, DYDC2, EAF1, EDDM13, EEF1D, EGF, EGLN2, EHD1, EME1, EML6, ENO2, ENO3, EPB41L4A, EPHA2, ERCC4, F13A1, FAM174B, FAM194C, FAM229B,
FBXO24, FBXW2, FGF14, FITM2, FKBP7, FLRT2, FNDC10, FOXB1, FOXK1, FOXO4, FRMPD3, FTSJ1, FUT9, FXR2, FZR1, GADD45G, GALNT9, GATM, GID4, GINS3, GLB1L, GLI4, GNPTG, GPR139, GPX2,
GRB7, GRIK1, GSDME, GSK3A, GTPBP2, GUCD1, GUSB, H2BC12, H2BC4, H3C8, HAUS2, HEMK1, HIPK4, HLA-DPB1, HLA-E, HMGA2, HOMER2, HPCAL1, HPR, HRK, HS6ST2, HSD17B11, HSPBP1, IDH3A, IFFO2,
IFT140, IFT52, IGFBP2, IKZF5, IL17RD, IL18BP, INAFM1, INO80B, INTS9, IP6K3, IPO4, IQUB, IRF9, ITGA5, ITGB8, ITPR2, ITPRIPL1, KATNB1, KCNC3, KCTD13, KCTD6, KDM3A, KIAA0319, KIAA0753, KIAA1549L,
KIAA1614, KIF25, KISS1R, KLHL22, KNDC1, KRT7, KRTCAP2, KRTCAP3, LAIR1, LAT, LBR, LHX1, LMOD1, LNX2, LRATD1, LRP1B, LRP2BP, LRP3, LRPPRC, LRRC37B, LRRC51, LRRC8E, LRWD1, LSM11, LTBP3,
LYAR, MAGOH, MAL2, MAMDC2, MAP1LC3A, MAP1LC3B, MAP2K4, MAP3K5, MAPK13, MARK3, MED13, MED15, MED18, MEGF8, MEIOB, MFAP3, MGAT3, MGME1, MICALL1, MIIP, MMP17, MMP9, MOBP, MOCOS, MPC1,
MRPL22, MRPL58, MSR1, MTARC2, MTSS1, MTURN, MYD88, NAT2, NBEAL2, NCDN, NCOA6, NDUFS7, NEMP1, NEU3, NEURL1, NFS1, NKAIN2, NLRC3, NLRX1, NOSTRIN, NOTCH4, NPHS1, NPIPA5, NPIPB4, NPNT,
NPR1, NQO1, NRIP3, NRM, NTRK1, NUMBL, OAF, OAZ1, OR52A1, OSTF1, OTOG, P4HA3, PAPPA, PARP8, PCDH15, PCNP, PDE10A, PDE6G, PDE8B, PDZRN4, PER2, PEX3, PHYHD1, PI4K2A, PICK1,
PID1, PIK3R5, PINLYP, PITX2, PKMYT1, PLSCR3, PMM1, PNMT, PNPLA2, POFUT3, POGLUT3, POLA2, POLR3B, POMZP3, POP1, PORCN, PPIL6, PPM1G, PPP1R12C, PPP1R15B, PPP1R16B, PPP1R1B, PPP1R1C, PPP1R26, PPP2R1B,
PRADC1, PRDM6, PRKACA, PRR15, PRR7, PRSS12, PSORS1C1, PTGER2, PTRH1, PYGO1, QSOX2, RAB19, RAB8A, RALYL, RAP1A, RAP2A, RBP7, RCN1, RCOR2, RDH14, RECQL4, RETREG1, RFX4, RFX7, RHBDD3,
RIGI, RIMOC1, RIOK1, RIT2, RNF113A, RNF19B, RSPH3, RTKN2, SAMD13, SAXO1, SDC3, SEC24C, SEC31B, SEMA6C, SENP3, SEPTIN3, SERAC1, SGK1, SH3BGR, SH3BGRL, SHISA2, SHISAL1, SIRT5, SLC10A4, SLC22A31,
SLC25A28, SLC26A5, SLC27A2, SLC2A10, SLC35D3, SLC37A3, SLC38A10, SLC38A6, SLC4A1AP, SLC52A3, SLC9B1, SLCO4A1, SLF2, SLX4, SMIM14, SMOC1, SNORC, SNRPC, SNURF, SOCS3, SOX10, SPA17, SPG7, SPIN2A, SPINK2,
SRCIN1, SRPRB, SRPX, SRR, SSH3, SSTR2, ST6GAL2, STAC2, STAT2, STX10, STX4, STYXL1, SULF1, SV2C, SYCE1L, SYNE1, SYT4, TAF1D, TAP1, TBC1D1, TBC1D12, TBCC, TBCCD1, TCHP, TENM1,
TFR2, TGFBR3, THUMPD3, TIPE1, TLCD1, TLL1, TMCC2, TMED5, TMEM125, TMEM128, TMEM138, TMEM167A, TMEM17, TMEM238, TMEM250, TMEM31, TMEM35B, TMEM38A, TMEM41A, TMPRSS5, TMTC2, TMX3, TNFAIP1, TNFAIP8L2-SCNM1, TNFRSF11A,
TNFRSF1A, TNFSF11, TNFSF4, TNK2, TPCN1, TRIB3, TRMT10B, TSC2, TSEN34, TSPAN11, TTC13, TUBG2, TUG1, TXK, UBE2J1, UBE2Q1, UBE2R2, UBXN11, UBXN8, UCHL5, UFC1, USF2, USP2, USP46, USP7,
VEGFA, VPS13A, VPS16, VSTM2B, WDR86, WDTC1, WSCD1, YBX3, YRDC, ZBTB16, ZBTB34, ZBTB45, ZBTB7B, ZCCHC3, ZFHX3, ZKSCAN7, ZNF205, ZNF227, ZNF263, ZNF282, ZNF304, ZNF415, ZNF454, ZNF516, ZNF546,
ZNF599, ZNF611, ZNF665, ZNF808, ZNF878, ZNG1F, ZSCAN32, ZW10
